# NANS

Organism: Homo sapiens
Source: CM4AI KOLF21J CRISPRi Gene Perturbation Atlas, Harmonizome

Up-regulated genes (288):
TBX15 OR6A2 TNFRSF6B ATAT1 TMPRSS11F HAO2 CFAP54 COMMD3 TRIM16 TECTA TLCD2 TRIM55 TPBGL SGCZ RHCG AOC3 DNA2 FBLN1 GMFG LRRC73 ZFP91 NPIPA9 LYZL4 KCNK3 IL17REL
MUSK IAPP FAM9C DEDD SRPK3 PTX3 COL20A1 GP1BB CDK6 MROH5 CHRD MDFIC2 RHOXF2 KCNS1 ARMCX2 AICDA HAS1 CEMP1 NPIPB7 IL4I1 IQCF1 C6orf136 OASL TMEM82 DEDD2
ASIC3 HLA-B COL19A1 PPP1R3D PI15 CXCR2 PCDHB11 FAM209B PCDHGA4 LRRK2 SLC22A16 RTL5 PGA5 HSPA2 ANGPTL3 NOL7 OR2B2 PTPRC PTGFR RNASE1 COX8C ZNF575 NAA20 EIF2B3 INHA
DCAF8 TNNI3K CD7 GJB3 LCN10 GPR179 ZSCAN4 MLN PKLR GGA2 CHAF1B VTCN1 NDNF TMEM184A GLYAT SERINC4 RAG1 PRDM1 CLEC6A COX7A1 PSORS1C2 CPED1 MAP1LC3C PCDHA2 CPA1
NUTM2G TRPM2 ZNF404 RBM44 ADAM29 PXT1 LBHD1 TSPAN32 GPR83 TBCK SLC44A2 GPR62 DIRAS2 MSR1 RASA4B CXCL1 PLXDC2 PSCA TUBA3D PCED1A PRSS21 RNF31 RRH URGCP TCF21
CBX8 NIPAL1 UPK3BL2 SDHAF2 FEZ2 SLC46A3 F5 LMOD3 SMIM41 PLEK2 NHLH1 NUDT15 TEKT2 GAL3ST2 DICER1 POU4F2 ACOT6 BRMS1 CSRP3 CORIN TDRD9 PPP1R27 HAND1 TLR6 LOC124903233
KRT10 GARNL3 SPATA46 VSIG10L2 RUNX3 LOC122526780 GPR22 SRGN SLC11A1 NRG2 KLHL31 ACP7 ZPLD1 C22orf31 TREX2 KRT40 CCDC92 ABRA NLRP4 OR52H1 ASTL SPDEF CPO C6orf141 RGPD3
NYX CD8B IFI27L1 TBX3 SEC14L3 RETREG1 CT55 C4orf50 ODF1 PADI4 OR14A16 ITIH2 MFSD6L TNFSF4 XCL2 KIAA2013 PRM1 RTP3 OTUD6A CX3CL1 C1orf50 HLF AKAP14 RAET1E ASB12
SLC2A9 CD6 SERPINE3 CCK PRRT4 BFSP2 TEKT5 S100A14 CELF3 DNAH10 RIMBP2 LCNL1 NLGN4X TMIGD2 USP25 NBPF10 OXCT2 HKDC1 STRC ASMT C3orf80 MST1 SHOX2 TRPC7 RAB36
C8orf89 KRTAP5-11 BBS5 ELAVL4 EGFL6 SETX PRICKLE2 COLEC11 EPHA3 ELFN1 TENT5D ACAD11 NHLRC1 TNFRSF11A PCDHGB3 LDLRAD2 TTLL2 CD3G MRGPRX3 KRT80 PFKFB1 CAPN11 CYLD OR13G1 TMEM233
PLGLB1 TNFSF13 HSPB8 CERS3 GTPBP8 CTNNA2 GATA5 RNF183 ABCA10 ATG9B IRF8 GABRD TBC1D3I OPTC STK32C CDX4 SRRM5 ADRB1 CAMK2B PDCD1 APOBEC3H CFAP65 CIMAP2 LEF1 CDHR1
ETS1 CELA2B ZBTB34 LYZ OR51M1 SOWAHB DNAJC11 CREB3L3 GFRAL TRPM1 FOXE3 MAG SEMG1
